Organism: Homo sapiens
Source: Harmonizome dataset LINCS L1000 CMAP Signatures of Differentially Expressed Genes for Small Molecules
Set type: small molecule perturbation
Association: gene-small molecule associations by differential expression of gene following small molecule perturbation
Measurement: gene expression by L1000 assay

Increased expression (243):
1060P11.3 A2M ADH1C ADIRF ADM ANGPTL2 ARC ARL4C ASPN ASRGL1 ATF3 AZGP1 BAG3 BAMBI BCL6 BLNK BTG2 C1orf56 CA2 CAMK2N1 CCK CD14 CD163 CD200 CD40
CD69 CD83 CD93 CDC50B CDH1 CDK5R1 CFB CHAC1 CHORDC1 CHST1 CITED2 COL3A1 CP CPE CRABP1 CREM CSTA CTH CUX2 CXADR CXCL10 CXCL9 CXCR4 DCN DDIT3
DENND1B DHRS3 DLK1 DNAJB1 DUSP1 DUSP2 DUSP5 DUSP6 EDN3 EFNA1 EGR1 EGR3 EMP1 EMX2 EPHA4 ETHE1 EXPH5 FCGBP FCGR1BP FEZ1 FGL2 FKBP1B FMOD FOS FOSB
FOXF2 FRZB FUT1 FXYD3 FXYD6 GAD1 GADD45B GATA2 GJA1 GPER1 GPM6B GPNMB GPRASP1 H1-2 H2BC21 H2BC5 H2BC8 HBB HDAC9 HERPUD1 HES1 HGF HLA-DQA1 HLA-DQB1 HMGA1
HMOX1 HSD17B2 HSD17B6 HSPA1A HSPA6 HSPH1 ID1 ID2 ID3 IER2 IER5 IGHD IGHM IGKC IGKV1-5 IGKV4-1 IGL IGLJ3 IGLL3P IL1B IL1RN IRF6 ISYNA1 ITM2A JUNB
JUP KCNJ2 KLF4 KLK10 KRT17 KRT19 KRT23 KRT5 KRT6A LGALS3 LMO4 LOC100505650 LPAR6 LTF LY6H LYN LYZ MAFF MEF2C MMP1 MMP9 MNDA MPZL2 MS4A12 MT1E
MT1F MT1G MT1H MT1HL1 MT1M MT1X MUC2 MUC5B NELL2 NET1 NR4A1 NR4A2 NR4A3 NT5E OLFML1 OSBPL10 PARM1 PCDH17 PDE2A PEG3 PERP PHLDA1 PIK3CA PLA2G4A PLVAP
PPP1R15A PRKAR2B PRKX PROM1 PTGER4 PTPRC PTPRN2 RAP1GAP RBP1 RCAN2 RGCC RGS1 RGS16 RGS2 RGS5 RNASE1 RNASE6 RNASET2 RUNX3 S100A8 S100P SAT1 SCG5 SCGB1D2 SCGB2A1
SCGB2A2 SERPINA1 SERPINF1 SERPING1 SFN SIK1 SLC2A3 SLC38A2 SLPI SPARCL1 SPDEF SPON1 SPRY1 SPRY4 SST ST18 SULF1 SUPV3L1 SYK TERT TF TFAP2A THBD TMEM158 TMEM35A
TMEM70 TNFRSF21 TNFSF10 TOX TRAF4 TRIB1 TRIM2 TRIM36 TXNL4B VEGFA VTCN1 VWA5A XCL1 ZBED2 ZFP36 ZIC1 ZNF331 ZNF423

Decreased expression (85):
LAPTM4B, MAGED1, TNFRSF10B, DAG1, SEC23A, FLNA, CA12, ERO1A, EFEMP1, CLINT1, KIF2C, FGFR3, PTX3, KLHL9, NFIB, ARL6IP5, TIMM9, GALNT2, NOTCH2, TIA1, CD164, PDZK1IP1, TGM2, LAMP2, EMP3,
NEK7, CDH2, RASA1, SERPINE2, ALCAM, CALU, ENO1, BNIP3L, JPT2, ERAP2, BST2, MARCKS, PLAT, TNS1, ABAT, NR3C1, DHCR24, SULT1C2, ARPP19, KDELR3, SCD, CCNG1, PALLD, COL5A1, GOLGA8A,
TNFAIP2, MBNL1, ABHD2, MGAT2, IL6ST, TCN1, ABCC5, DPYSL2, FLNB, GLIPR1, LRBA, HOXA5, CYP1B1, ALDH1A1, CXCL8, SFRP1, UCHL1, USP48, HOXC6, PLOD2, LGALS3BP, GOLGA8B, UGCG, NOTCH2NLA, LAMC1,
RRS1, NNT, LRIG1, NRIP1, GREM1, ARHGEF12, LOX, SPARC, SKIC2, DKK1

Set: BRD-K88378636_withaferin-a_HA1E_24_h_3.33_um
